Gene list: CPC013 MCF7 24H-BRD-K66359319-10.0
Species: Homo sapiens
Database: Enrichr library LINCS L1000 Chem Pert
Set type: genes differentially expressed after treatment with a drug or compound
Resource: https://clue.io/

Up-regulated or higher (47):
AAGAB AAK1 ABCC5 AKIRIN2-AS1 AKR1A1 AKR7A3 APMAP CHL1 CLN8 CTNNAL1 DNTTIP2 DTNA DUSP6 EIF4B FSD1 HAVCR1 HTR5A IER3IP1 IGF1R INVS ITCH KCNQ2 KRIT1 LAMB4 LSM14A
NEU2 NFIB NPHP4 NPRL3 OPRM1 PATJ PDLIM4 PGAM1 PGGT1B PIGF PLIN3 PPFIBP2 PPIA PRPF18 PRX PTPN21 RASA1 RNF34 SLC38A6 SRCAP XK ZWINT

Down-regulated or lower (26):
- CAPRIN1 (cell cycle associated protein 1)
- APOC4 (apolipoprotein C4)
- DSCR4 (Down syndrome critical region 4)
- CPNE3 (copine 3)
- CRIPT (CXXC repeat containing interactor of PDZ3 domain)
- FAM163A (family with sequence similarity 163 member A)
- CMPK1 (cytidine/uridine monophosphate kinase 1)
- CEP83 (centrosomal protein 83)
- EEF1D (eukaryotic translation elongation factor 1 delta)
- CTNNA1 (catenin alpha 1)
- ESRRA (estrogen related receptor alpha)
- UFM1 (ubiquitin fold modifier 1)
- AMOT (angiomotin)
- ASGR2 (asialoglycoprotein receptor 2)
- CDK16 (cyclin dependent kinase 16)
- CYP1A1 (cytochrome P450 family 1 subfamily A member 1)
- DHRS2 (dehydrogenase/reductase 2)
- HCG4B (HLA complex group 4B)
- CD7 (CD7 molecule)
- LHX1 (LIM homeobox 1)
- CHKA (choline kinase alpha)
- MTCL1 (microtubule crosslinking factor 1)
- DFFB (DNA fragmentation factor subunit beta)
- DLEC1 (DLEC1 cilia and flagella associated protein)
- NSD2 (nuclear receptor binding SET domain protein 2)
- CNTNAP1 (contactin associated protein 1)
